Ulipristal
Homo sapiens, Enrichr library LINCS L1000 Chem Pert Consensus Sigs

Set type: genes differentially expressed after treatment with a drug or compound
Resource: https://maayanlab.cloud/sigcom-lincs/#/Download

Up-regulated or higher (243):
ABCC5, ACADVL, ACP2, ACP5, ACTN1, ACTR2, ADA2, ADH1B, AGL, AGO3, AKAP12, ALB, ALDH3A2, ANKRD10, ANP32E, AOX1, AP1S2, APOBEC3B, ARID1A, ATP13A3, AUH, AZGP1, BCAS3, BHMT2, C1R,
C1RL, C1S, C2CD5, CAPN2, CAPN7, CAPRIN1, CAPRIN2, CCDC86, CCL19, CCN5, CCNA2, CCNF, CD27, CD36, CD44, CD46, CD59, CDC20, CDK13, CFB, CHRDL1, CHST11, CILP, CITED2, CKAP4,
CLEC7A, CLGN, COG7, COL4A3, COL4A5, COL4A6, CPVL, CREB1, CSTA, CTPS1, CXCL12, CXCL13, CXCL9, CYFIP2, CYP4F3, DCLK1, DCT, DDIT4, DENND1B, DIPK1A, DLG1, DNMT3A, DPYD, DUSP5, ECHDC2,
EIF2AK3, EIF5, ENO2, EREG, EXT1, FABP4, FADS2, FAM120A, FAR2, FCN1, FGL2, FHOD3, FKBP11, FLNA, FSTL1, G6PD, GALNT6, GCH1, GFRA1, GHR, GLS, GNA13, GNAS, GPI, GPNMB,
GPR65, GTPBP8, GZMK, HACD1, HBD, HK2, HLA-DPA1, HLA-DPB1, HLA-DQB1, HLA-DRB1, HLF, HSPA8, IARS2, IFRD2, IGFBP6, IKBKE, IL2RG, IL32, IL6ST, ITGA7, ITGA8, ITGAM, JAK1, JCHAIN, JMJD6,
KIF18B, KRCC1, KRT13, KRT14, KRT15, KRT18, KRT19, KRT7, LDOC1, LGALS3BP, LRRC8D, LSP1, LTBP1, LTF, MAGEA12, MAGEA3, MAGEA6, MAGED1, MAL, MICALL1, MLF2, MSRB2, MXI1, MYBL1, NAV2,
NBEA, NDFIP1, NELL2, NOTCH2, NR2F2, NUCKS1, OAT, ODC1, OSBPL10, PAK1, PARD3, PBX3, PCP4, PDLIM7, PEG10, PFKM, PFN2, PHLDA1, PIK3CD, PLIN2, PLN, PLOD2, PLXNA3, PLXNC1, POLR2L,
PON3, POSTN, POU2AF1, PRDX2, PREPL, PRKAR2B, PRPF19, PSIP1, PSRC1, PTGER4, PUM2, RAB11FIP2, RAB14, RAB38, RAD23B, RCN1, RCOR3, RHOBTB3, RIMS3, RNF144A, RNF187, RRS1, RTN1, RTN3, RXRA,
SDC1, SDCBP, SELENBP1, SERBP1, SERPINE2, SFRP1, SGCE, SLC16A1, SLIT2, SOBP, SORBS1, SORBS2, SORT1, SPART, SPEN, SPTSSA, SRPRA, SRRM1, SRSF1, STEAP3, SUPV3L1, SVIL, SYNE1, TACSTD2, TCF7L1,
TFPI2, TGFB1, TIMCC, TMEM158, TMEM164, TPBG, TRAPPC3, TRIB3, TRIP6, TSPAN4, UBA6, UGP2, USP13, WIPF1, YME1L1, ZBED5, ZBTB20, ZFAND5

Down-regulated or lower (244):
ABCG1, ABCG2, ACAT2, ACKR3, ACSL5, ADAT1, ADIRF, AKR1C3, AMIGO2, ANGPT2, ANOS1, AOC1, APOC2, APOD, APOLD1, AQP4, AREG, ARHGAP29, ASMTL, ASRGL1, ATF3, BAALC, BCAS1, BHLHE41, CA2,
CALCOCO2, CALCRL, CCN2, CD34, CDH17, CEACAM5, CHMP2A, CLCA1, CLDN5, CLIC5, COL18A1, COLEC12, CPS1, CRIP1, CRIP2, CTTN, CXCL14, CYTL1, DAXX, DCTN3, DDX21, DDX60, DEFA5, DEFB1, DMAC2L,
DNAJB6, DOK5, DRC9, E2F2, ECI2, EDN3, EEF1D, EGLN3, EGR3, EIF1AY, EMP1, ERG, ESR1, EZR, F2RL1, F3, FAM107A, FBXL12, FGFR3, FILIP1L, FOXF1, GABRB1, GATA6, GFAP, GJA1,
GMDS, GPM6A, GPRC5B, GPX1, GPX7, GRAMD1C, GRAMD2B, GRHPR, GRIA2, GSN, GSTM3, HEBP2, HEPH, HEY1, HOPX, ID3, IFI27, IFI44, IFI44L, IFI6, IFIT1, IFIT3, IGFBP2, IL20RA, IMPDH2,
INPP4B, INSR, IRS1, ISG15, ITM2A, JAM2, KLK7, KRT20, LAMP5, LEFTY1, LGALS1, LGALS3, LGALS4, LIMS1, LMO2, LRRC17, LRRN3, LYRM2, LYVE1, MAB21L2, MAN2A1, MAPKAPK5, MATN2, MECOM, MEIS1,
METRN, MGLL, MGP, MMP1, MMP10, MPPED2, MRPL11, MRPL18, MRPS16, MSLN, MSX1, MT1F, MT1M, MUC16, MUC2, MX1, MYRF, NCALD, NCAN, NDUFB7, NEFH, NNMT, NPTX2, NR3C1, NT5E,
NTS, NUDT2, NUTF2, NXN, NXT2, OLFML3, OSBPL3, OXA1L, PAMR1, PBLD, PCK1, PCNA, PDGFRA, PELI1, PID1, PLLP, PODXL, PPIG, PPP1R13B, PPP1R16B, PPP3R1, PRRG1, PTCH1, PUF60, PWP1,
RAB11FIP1, RAB40B, RAMP1, RASSF2, RBM34, RCAN1, REG1A, RGCC, RGS10, RGS2, RNASE1, RNASET2, RPL14, RTP4, S100P, SAT1, SATB2, SCD5, SCGB1D2, SCGB2A1, SCGB2A2, SCRG1, SEMA5A, SERPINA1, SESN1,
SH3GL3, SLC12A2, SLC30A1, SLC39A4, SLC7A11, SLPI, SMYD3, SNF8, SNX11, SOX17, SOX9, SPARCL1, SPINK1, SPON1, SPRY1, SPRY4, SSBP2, ST3GAL5, STX18, SWAP70, TACC1, TCF7, TCIM, TCN1, TCTN2,
TFF3, TM4SF1, TMEM204, TMSB15A, TOB1, TP53I3, TRPM4, TSPAN8, UGT2B15, USH1C, USP7, VDAC1, VSIG4, VWF, WIF1, YWHAB, ZMAT3, ZNHIT3, ZW10
